Increased/decreased resistance to virus in Huh-7.5, Virus: HCoV-OC43 (Human coronavirus OC43) 1.0 MOI
Homo sapiens, BioGRID ORCS

KO of genes with a positive z-score show enriched sgRNA levels in the presence of HCoV-OC43, suggesting loss of the gene are confers resistance against viral-induced cell death|KO of genes with a negative z-score show depleted sgRNA levels in the presence of HCoV-OC43, suggesting loss of the gene sensitizes cells to viral-induced cell death

Cells: Huh-7.5 (Huh-7 Cell)
Setup: Virus Exposure, 5 Days, Virus: HCoV-OC43 (Human coronavirus OC43) 1.0 MOI
Phenotype: response to virus
Library: Brunello (human) (CRISPRn, knockout, Cas9)
Format: Pool, positive and negative selection
Genes scored: 19364
Analysis: MAGeCK-MLE
Study: Schneider WM (2020), PMID 33382968

Hits (86):
- EXT1 (exostosin glycosyltransferase 1): Z-score 13.7
- EXT2 (exostosin glycosyltransferase 2): Z-score 13.7
- XYLT2 (xylosyltransferase 2): Z-score 13.4
- SLC35B2 (solute carrier family 35 member B2): Z-score 13
- B3GAT3 (beta-1,3-glucuronyltransferase 3): Z-score 12.7
- B4GALT7 (beta-1,4-galactosyltransferase 7): Z-score 12.6
- EXTL3 (exostosin like glycosyltransferase 3): Z-score 11.4
- TM9SF3 (transmembrane 9 superfamily member 3): Z-score 11.3
- B3GALT6 (beta-1,3-galactosyltransferase 6): Z-score 10.8
- SLC39A9 (solute carrier family 39 member 9): Z-score 10.4
- NDST1 (N-deacetylase and N-sulfotransferase 1): Z-score 9.99
- COG3 (component of oligomeric golgi complex 3): Z-score 8.51
- VPS11 (VPS11 core subunit of CORVET and HOPS complexes): Z-score 7.81
- CDX2 (caudal type homeobox 2): Z-score 7.68
- COG5 (component of oligomeric golgi complex 5): Z-score 7.46
- UGDH (UDP-glucose 6-dehydrogenase): Z-score 7.37
- COG2 (component of oligomeric golgi complex 2): Z-score 7.26
- FIG4 (FIG4 phosphoinositide 5-phosphatase): Z-score 7.12
- GNPTAB (N-acetylglucosamine-1-phosphate transferase subunits alpha and beta): Z-score 6.79
- VPS16 (VPS16 core subunit of CORVET and HOPS complexes): Z-score 6.75
- RAB7A (RAB7A, member RAS oncogene family): Z-score 6.69
- PIK3C3 (phosphatidylinositol 3-kinase catalytic subunit type 3): Z-score 6.38
- VPS33A (VPS33A core subunit of CORVET and HOPS complexes): Z-score 6.33
- CCZ1B (CCZ1B vacuolar protein trafficking and biogenesis associated): Z-score 5.95
- CCZ1 (CCZ1 vacuolar protein trafficking and biogenesis associated): Z-score 5.71
- PTAR1 (protein prenyltransferase alpha subunit repeat containing 1): Z-score 5.68
- COG7 (component of oligomeric golgi complex 7): Z-score 5.67
- VPS39 (VPS39 subunit of HOPS complex): Z-score 5.6
- EMC4 (ER membrane protein complex subunit 4): Z-score 5.54
- COG4 (component of oligomeric golgi complex 4): Z-score 5.46
- EMC1 (ER membrane protein complex subunit 1): Z-score 5.42
- MMGT1 (membrane magnesium transporter 1): Z-score 5.42
- GALE (UDP-galactose-4-epimerase): Z-score 5.36
- UNC50 (unc-50 inner nuclear membrane RNA binding protein): Z-score 4.99
- MBTPS1 (membrane bound transcription factor peptidase, site 1): Z-score 4.97
- TMEM41B (transmembrane protein 41B): Z-score 4.75
- RAB2A (RAB2A, member RAS oncogene family): Z-score 4.71
- VAC14 (VAC14 component of PIKFYVE complex): Z-score 4.68
- DPH3 (diphthamide biosynthesis 3): Z-score 4.65
- RMC1 (regulator of MON1-CCZ1): Z-score 4.58
- VPS18 (VPS18 core subunit of CORVET and HOPS complexes): Z-score 4.53
- EMC2 (ER membrane protein complex subunit 2): Z-score 4.52
- PIGO (phosphatidylinositol glycan anchor biosynthesis class O): Z-score 4.44
- ARL1 (ARF like GTPase 1): Z-score 4.42
- SCAP (SREBF chaperone): Z-score 4.41
- EMC6 (ER membrane protein complex subunit 6): Z-score 4.33
- BMPR1A (bone morphogenetic protein receptor type 1A): Z-score 4.29
- UVRAG (UV radiation resistance associated): Z-score 4.28
- RTCB (RNA 2',3'-cyclic phosphate and 5'-OH ligase): Z-score 4.22
- PIGP (phosphatidylinositol glycan anchor biosynthesis class P): Z-score 4.14
- DDX1 (DEAD-box helicase 1): Z-score 4.01
- MBTPS2 (membrane bound transcription factor peptidase, site 2): Z-score 4
- EIF4A1 (eukaryotic translation initiation factor 4A1): Z-score 3.98
- SAR1A (secretion associated Ras related GTPase 1A): Z-score 3.97
- FAM20B (FAM20B glycosaminoglycan xylosylkinase): Z-score 3.96
- COG6 (component of oligomeric golgi complex 6): Z-score 3.92
- COG1 (component of oligomeric golgi complex 1): Z-score 3.83
- MSMO1 (methylsterol monooxygenase 1): Z-score 3.7
- PIGX (phosphatidylinositol glycan anchor biosynthesis class X): Z-score 3.68
- COG8 (component of oligomeric golgi complex 8): Z-score 3.68
- SPNS1 (SPNS lysolipid transporter 1, lysophospholipid): Z-score 3.67
- NUDCD2 (NudC domain containing 2): Z-score 3.65
- JAGN1 (jagunal vesicle mediated transporter 1): Z-score 3.6
- RIC1 (RIC1 partner of RAB6A GEF complex): Z-score 3.56
- TM9SF2 (transmembrane 9 superfamily member 2): Z-score 3.54
- DPH6 (diphthamine biosynthesis 6): Z-score 3.53
- GPHRA (golgi pH regulator A): Z-score 3.45
- MFSD12 (major facilitator superfamily domain containing 12): Z-score 3.43
- PIGC (phosphatidylinositol glycan anchor biosynthesis class C): Z-score 3.33
- ZFP36L2 (ZFP36 like 2 zinc finger CCCH-type): Z-score 3.28
- NRIP1 (nuclear receptor interacting protein 1): Z-score 3.27
- VPS41 (VPS41 subunit of HOPS complex): Z-score 3.26
- UFSP2 (UFM1 specific peptidase 2): Z-score 3.16
- UBE3D (ubiquitin protein ligase E3D): Z-score 3.15
- CANT1 (calcium activated nucleotidase 1): Z-score 3.14
- ZNF266 (zinc finger protein 266): Z-score 3.1
- UGP2 (UDP-glucose pyrophosphorylase 2): Z-score 3.1
- DPH5 (diphthamide biosynthesis 5): Z-score 3.1
- ARMC5 (armadillo repeat containing 5): Z-score 3.06
- MON2 (MON2 regulator of endosome-to-Golgi trafficking): Z-score 3.05
- ELP5 (elongator acetyltransferase complex subunit 5): Z-score 3.03
- BLTP1 (bridge-like lipid transfer protein family member 1): Z-score 3.01
- MON1B (MON1 vesicular trafficking associated B): Z-score 2.95
- GPHRB (golgi pH regulator B): Z-score 2.67
- DUSP11 (dual specificity phosphatase 11): Z-score 1.68
- IQCN (IQ motif containing N): Z-score 0.832
